Gene list: PTK7 knockdown 96h HA1E
Species: Homo sapiens
Database: Enrichr library L1000 Kinase and GPCR Perturbations
Set type: genes differentially expressed after knockdown, knockout, mutation or overexpression of the named gene
Resource: https://clue.io/

Up-regulated or higher (300):
AADAC, AAK1, ACAN, ACOXL, ACTA2, ACTL7A, ADAMTS20, AFAP1, AFF2, AGAP2, AGO4, APAF1, APOBR, AQR, ARMH3, ARSA, ARSL, ATG2A, ATP2B3, ATP5PD, ATXN3, BCAN, BCAP29, BLZF1, BRD4,
C17orf75, C22orf31, C2orf42, C3orf18, C5AR2, CACNA1C, CARD9, CARF, CASP10, CBX7, CCR1, CD226, CELSR3, CEP152, CEP295, CFAP45, CHRNB4, CLIC2, CLPX, CLXN, CNOT8, CNTN2, COL4A3, COL8A2, COX4I1,
CR2, CRACDL, CREBZF, CUL7, CUL9, CXCR1, CYRIB, CYTIP, DAGLA, DGCR6L, DLK2, DLX6, DNAAF1, DNAJC17, DNAJC6, DOK1, E2F3, EBLN2, EDN2, EFCAB11, EHHADH, EPPIN, ERBB3, ERVMER34-1, FAAP100,
FAM110B, FAM224A, FAM76A, FBXL8, FGB, FGF20, FGF5, FGF7, FICD, FOCAD, FOXD3, FPGT, FSCN2, FUT9, GADD45A, GAGE1, GAL3ST1, GALE, GDNF, GNB5, GNL3LP1, GOLGB1, GPR4, GRIN2B, GRK3,
GRM8, GSG1, GSPT1, GVINP1, H1-5, H2BC15, H3-4, HAGH, HECA, HGF, HHLA2, HMG20A, HMGN3, HNF4G, HPD, HS3ST3B1, ICAM3, IFNA2, IFNA6, IGSF9B, IL10, IL18BP, IL3, INE1, INVS,
IRGQ, ITGB1, IVD, JAG2, KATNIP, KDM4C, KHDC1L, KRTAP4-7, L3MBTL1, LGALS4, LILRA1, LINC00472, LINC02249, LOC257152, LOC646934, LOC647070, LPA, LPCAT4, LRP1B, LRPPRC, LRRC19, LY6G6E, LYZL6, LZTFL1, MAGEB3,
MAML3, MARCHF5, MBTD1, MFAP1, MFF, MGAT5, MIPEP, MKNK2, MLH3, MOSPD1, MPP2, MSR1, MST1L, MTFR1, MVB12B, MYB, NABP1, NBR2, NCOA1, NCOA3, NDUFAF7, NEMP1, NINJ1, NLRP1, NR2E3,
NR5A1, NRDE2, NRG2, OBP2A, OCLM, OR3A2, ORC1, OSER1, PAX3, PCCA, PCDH11Y, PCSK6, PDCL, PDGFA, PGAP1, PHC1, PHF14, PIKFYVE, PLCL2, PMCHL1, PMPCB, POLRMT, POU3F4, POU6F2, PPIAL4A,
PPP1R3D, PRKACB, PRKD1, PRKD2, PRLH, PRPS1L1, PTP4A3, PTPRJ, PWP2, PYGO1, RAB40A, RALGAPB, RALGPS1, RAP2B, RAPSN, RARB, RAX, RETN, RFX1, RFX3, RHBDL1, RHOC, RIOK2, RNASEL, RNF121,
ROPN1B, RTF1, RUFY2, SARS1, SCAI, SCARF1, SCN9A, SEC24D, SH2D3C, SHANK1, SIGLEC8, SKIC3, SLC1A5, SLC24A1, SLC30A4, SLC34A1, SLC7A6, SLCO1A2, SPAST, SPATA7, STMN3, SUPT7L, SYN2, SYNJ1, TAF7L,
TAS2R14, TBX1, TCP10L, TCP11L1, TEKT2, TERT, TEX11, TEX41, TLE6, TLX2, TMCC1, TMEM151B, TMEM53, TMPRSS6, TNFSF18, TNIP3, TNKS, TNS4, TOR1B, TREH, TRIM5, TRPC3, TRPM6, TSPAN2, TTC31,
TYW1, UFL1, URB1, USP15, USP49, UST, UTP25, VENTX, VPS41, XRCC4, YARS1, ZKSCAN5, ZKSCAN7, ZMYM1, ZNF148, ZNF205, ZNF227, ZNF234, ZNF304, ZNF34, ZNF426, ZNF440, ZNF446, ZNF665, ZPR1P1

Down-regulated or lower (300):
AARSD1, ABCG4, ACP6, AKAP8, AMELY, AMHR2, AMIGO2, ANAPC5, ANXA2, ANXA2P3, ARL8B, ARMC7, ARR3, ART1, ATF6B, ATG10, ATP2B4, ATXN7L1, AZGP1P1, BFSP1, BMP1, BMPR1B, BORCS8, BTN2A3P, C11orf16,
C13ORF41, CA5A, CACNG5, CAMKMT, CAPNS1, CASR, CASZ1, CAT, CAV3, CCDC22, CCDC92, CCN2, CCNB1IP1, CCT5, CDH15, CDK13, CENPB, CHIA, CLCF1, CLCN1, CLPTM1, CLTA, CNGB3, COL19A1, CPNE6,
CRX, CRYGA, CRYGC, CUL5, CUTC, CXCR3, DCAF13, DCAKD, DCP1A, DDX23, DDX43, DENND5B, DHRS9, DIAPH1, DNAJC22, DNASE2B, DNM1, DOCK6, DOK2, DPH5, DUSP3, DVL1, DYNC1H1, DYNC1LI2, EEF1AKMT2,
ELAVL4, EML1, ENO1, ENOPH1, ENTPD2, ERC2-IT1, ESPN, ESRRB, EYA3, FAM114A2, FAM66D, FETUB, FGF18, FGF6, FKBP1A, FLJ11710, FMO6P, FUZ, FYCO1, FZR1, G6PC2, GAL, GJD2, GNB1L, GRK2,
GRWD1, GSDMD, GSTM2, GTF2A2, H1-6, HILPDA, HIVEP1, HLA-DPB1, HLA-DRB6, HMGB1, HNRNPUL1, HSD17B8, HYAL4, IDH3B, IGFBP6, IL24, INPP5K, INSRR, INTS5, INTS6, IRAK4, ITGA6, ITGA7, ITGB3, KCNA6,
KCNJ14, KCNQ3, KDM1A, KDM8, KIF5A, KIFC3, KLK14, KRR1, KRT37, KSR1, LANCL2, LBR, LCT, LGR5, LINC00312, LINC01565, LOC254896, LOC79999, LORICRIN, LYRM9, M6PR, MAB21L4, MADCAM1, MANBA, MAPK8IP2,
MAPKAP1, MBOAT7, MED9, MLX, MNX1, MRPL20, MTHFR, MTMR6, MYH13, MYL10, NCAPH, NCAPH2, NCR2, NDUFA7, NECTIN1, NFAT5, NFKBIB, NIN, NMUR1, NOVA2, NPTX1, NPTXR, NR1I3, NSD3, OCM2,
ODF1, OR1D2, OR1F1, OR1F2P, OR52A1, P3H3, PA2G4, PAK1, PAWR, PAX9, PCDH1, PERP, PES1, PEX6, PGRMC1, PIAS3, PIERCE1, PKNOX2, PLA2G3, PNLIP, PNPLA2, PNPLA3, POLA2, POLR2A, POLR3F,
POM121, PPP1R2, PPP2R5D, PRAF2, PRAMEF11, PRC1, PRIM1, PRKAG1, PRKCQ, PRPH, PRRC1, PRUNE2, PSMB6, PTER, PTGES2, PUF60, RAB3D, RABGGTA, RAMP2, RAN, RAPGEFL1, RECQL5, RFPL3, RHOF, RNF126P1,
RNF208, RNPEPL1, ROM1, RPL27, RPL32, RPL6, RPL9, RPS10, RPS3A, RPS4X, SBNO2, SCGB1D2, SCP2, SDC1, SFRP5, SH3TC2, SIX5, SLC16A8, SLC26A1, SLC28A1, SLC35C1, SLC49A3, SLC52A1, SLC5A4, SLC66A1,
SMAD6, SMPD1, SNRNP35, SNRPB2, SPP2, SPTBN5, SRP72, STIM1, STX4, SYNGR2, TACR1, TBC1D29P, TBK1, TBKBP1, TFEB, TINF2, TLCD3A, TMEM121, TMEM209, TNS2, TOP3A, TPM2, TRAPPC9, TRMO, TTC4,
TUB, TUBA1A, TXNL4A, TYRP1, TYW2, ULBP1, UPF3A, URGCP, VIM, VSX1, WDR33, WDR4, WDR83OS, WRNIP1, ZBTB22, ZMYM6, ZNF208, ZNF221, ZNF552, ZNF646, ZNF747, ZNF783, ZSWIM1, ZWINT, ZYX
